# BRD-K71604153

Organism: Homo sapiens
Source: Harmonizome dataset LINCS L1000 CMAP Chemical Perturbation Consensus Signatures
Set type: small molecule perturbation
Association: gene-small molecule associations by differential expression of gene following small molecule perturbation
Measurement: gene expression by L1000 assay

Increased expression (3):
- MAD1L1 (mitotic arrest deficient 1 like 1)
- PAK1 (p21 (RAC1) activated kinase 1)
- NELL2 (neural EGFL like 2)

Decreased expression (4):
- DNAJA3 (DnaJ heat shock protein family (Hsp40) member A3)
- TBL1XR1 (TBL1X/Y related 1)
- ELK4 (ETS transcription factor ELK4)
- MRPL58 (mitochondrial ribosomal protein L58)
